Organism: Homo sapiens
Source: Enrichr library LINCS L1000 Chem Pert
Set type: genes differentially expressed after treatment with a drug or compound
Resource: https://clue.io/

Up-regulated or higher (53):
PNP, EI24, RAD50, STXBP1, ENPP1, CDKN1C, ARHGAP35, CDC14B, BLK, AKR7A2, HLA-DRA, TAF1A, WSB1, ACSBG1, L1CAM, APMAP, RPAP1, ADH5, GCLC, CEBPD, NVL, IGLV6-57, ELAVL2, ARL4A, GGCX,
SH3BP5, AOX1, CRY2, TFPI, GOLGA2, LINC01565, ENC1, ARHGEF17, DYRK1B, CASP10, DGCR6L, TMEM230, HLTF, C6orf62, GNL3L, AFF1, BIRC5, DDB2, DUSP22, HIC2, ETV2, GZMK, ENDOU, APOE, NR1H2,
UBQLN2, HLF, DNAH3

Down-regulated or lower (163):
ABHD2, ACOT13, ACTB, ACTR5, ADAM5, ADCY1, ADGRE3, ALOX12, ALOX12B, AMBRA1, AMD1, AMH, ANKHD1, ANKLE2, ANKRD2, ANKRD27, ANKRD36BP2, ANXA3, ANXA5, AP4S1, APAF1, APPBP2, ARAP3, ARHGAP26, ARHGDIB,
ARHGEF10, ARHGEF40, ARL1, ARMC8, ARSB, ARSL, ASB1, ASNS, ASS1, ASTN1, ATM, ATP5MJ, ATP6AP2, ATP6V0A1, ATP6V1A, ATP8B4, BACH1, BAD, BCAR3, BCL6, BTN3A1, C2CD2, CACNG2, CADM4, CAMK2G,
CASP10, CD47, CD6, CD84, CD86, CDC16, CDH18, CDKL5, CENPA, CES3, CHIC2, CHKA, CHRNA4, CIAO3, CIC, CLDN9, CNIH1, CNTLN, COA1, COL11A2, COL4A6, COL5A1, COX5B, CXCL1, CYP2D6,
DAXX, DBN1, DCAKD, DEGS1, DLX4, DOK4, DSCC1, DUSP3, EED, EFHD2, EGFL6, EIF2AK1, EIF4EBP1, EIF4G1, ELF5, ELMO1, ENOPH1, ERI2, FCAR, FERMT2, FGF18, FGFR2, FOLH1, FRAT1, FRAT2,
FUBP1, FXYD3, GABRA5, GABRG2, GAS7, GFI1B, GK, GMIP, GMPR2, GNAO1, GNAS, GNB3, GNPDA1, GORASP2, GPATCH3, GPLD1, GPM6A, GPR25, GPX7, GRIA2, GRK3, GSTA1, GTF2A1, GTPBP4, GUCA2B,
GUCY1A2, H2AC6, H2AC8, H2AZ2, H2BC5, HAL, HAMP, HNRNPC, HROB, IKBKE, IL1B, ITGB5, JMJD6, KHDC4, KIFBP, LSR, MYL9, NENF, NGRN, OXCT1, PEX11A, PRUNE1, PSME2, PTPN21, PTPRC,
RPN1, SACK1E, SATB1, SNCA, STAT5B, TENT5A, TFDP1, TIMM17B, TOR1A, TRAM2, USP7, WASF3, ZC2HC1C

Set: CPC006 MCF7 24H-teniposide-1.25
